Organism: Homo sapiens
Source: Enrichr library RNAseq Automatic GEO Signatures Human
Set type: genes differentially expressed between conditions of a GEO RNA-seq study

Up-regulated or higher (250):
ABCC10, AC006486.9, AC006538.4, AC010970.2, AC069368.3, AGAP3, AKT2, AL513122.2, ANKS3, AP5B1, ARF3, ARF6, ARFRP1, ARHGEF18, ASPHD1, ATG101, BAHD1, BCAR1, BCL2L2, BCR, BORCS6, BRF1, BRPF1, C11orf58, C6orf47,
CACTIN, CAPN10, CASKIN2, CAVIN1, CBX6, CBX8, CCDC12, CCDC8, CCDC9, CEP170B, CHD3, CHST7, CIC, CLPB, CLUH, CNOT12, CPLANE2, CPOX, CSNK1D, CTBP1, CTC-281F24.5, CTC-429P9.4, CTDP1, CYCS, DAPK3,
DBNL, DCTN1, DCUN1D3, DDRGK1, DDX54, DGCR2, DGKQ, DHX16, DHX38, DNAJB2, DNAJC5, DNM2, DOHH, DYNLL2, EGLN2, EHBP1L1, EHD1, EID1, ELL, EMILIN1, ERF, ESRRA, ESS2, ETV3, FAM53B,
FARSA, FASN, FBRS, FBXL18, FBXL19, FEM1A, FIZ1, FLNC, FOXK1, FUBP3, GALNT2, GCN1, GNA11, GPSM1, GTF2F1, HINT3, HNRNPA0, HNRNPUL2, HNRNPUL2-BSCL2, HSPA1B, IBA57, INTS1, IRGQ, KDM5C, KIF1C,
KIF7, KLC2, KLHL26, KMT2B, LETM1, LZTS2, MAFK, MAP1S, MAP3K11, MAP7D1, MBD3, MEGF8, MEPCE, MEX3D, MFN2, MFSD12, MICOS10, MICOS10-NBL1, MIER2, MIGA2, MINK1, MOCS3, MOGS, MORN1, MVD,
MYO18A, NAB2, NACC2, NCDN, NCOR2, NECTIN1, NEURL4, NME1-NME2, NR1H2, OBSL1, OGFOD3, OPA3, OTUD7B, PACSIN2, PACSIN3, PAK4, PANK4, PDCL, PDF, PDXK, PELP1, PEX26, PFKL, PHETA1, PHLDB1,
PHRF1, PIAS4, PIP5K1C, PITPNM1, PKD1, PLEC, PLLP, PLXNB2, PMS2P3, PNPLA6, POLG, POLR3E, POLRMT, PPAN, PPEF2, PPP1R9B, PPP6R1, PRKCSH, PRMT6, PRR12, RAB11FIP5, RABEP2, RAI1, RBM14-RBM4, RBM42,
RCC1L, RMDN3, RNF40, RP11-1166P10.1, RP11-274B21.12, RP11-343C2.11, RP11-452D2.2, RP11-574F21.3, RP11-618P17.4, RPTOR, RRBP1, RRP1, SAFB, SAFB2, SART1, SBF1, SCAF1, SCAP, SCRIB, SGPP1, SLC12A4, SLC12A9, SLC16A3, SLC38A10, SLC38A9,
SLC4A2, SMTN, SNRNP35, SNRNP70, SPCS2P4, SPRYD3, SPTSSA, SRSF9, SUPT5H, SURF6, SYMPK, SZRD1, TAF13, TAF15, TAOK2, TCAF1P1, TECPR1, TEKTIP1, TEX101, TFPT, TMEM184B, TMEM250, TNRC18, TRIM11, TRIM39,
TSPYL1, TSR2, TSSC4, TSSK5P, TXLNA, UBALD1, UNC45A, UPF1, USP19, WASH3P, ZBTB7B, ZC3H18, ZC3H4, ZFHX3, ZFP41, ZGPAT, ZNF212, ZNF316, ZNF444, ZNF513, ZNF629, ZNF646, ZNF696, ZNF707, ZSWIM9

Down-regulated or lower (250):
AASDH, ABITRAM, AC104534.3, ACOT13, AKAP7, AL022067.1, AL109923.1, AL513412.1, ANKHD1-EIF4EBP3, ANKRD28, AP003419.11, ARL2BP, ARPC3, ARV1, ASF1A, ATG4A, ATMIN, ATP5F1E, ATP6V1C2, BABAM2, BBOF1, BBS2, BIVM-ERCC5, BRD7, BTF3L4P2,
BZW1P2, C14orf119, C18ORF21, CALCOCO2, CASP4, CAST, CCDC112, CCDC174, CCDC59, CCDC90B, CD72, CDC16, CEP162, CEP290, CEP95, CHKA, CHN1, CIRSR, COG2, COMMD3, COMMD3-BMI1, COMMD9, COPB1, COX7B, CPT2,
CSNK2B, CTD-2192J16.22, CTD-2369P2.12, CWC15, DCAF6, DCP1B, DDI2, DDX5, DNAJC2, DNAJC7, DPPA4, DYM, ECD, EEF1A1P5, EIF2A, EIF2AK1, EIF3H, ELF2, ERP44, ESD, EXOC1, FBXO7, FCF1P2, FNBP4, FRG1,
FRG1BP, FRG1CP, GDI2, GLT8D1, GNG5, GOLGA5, GTF2B, GTF2F2, GTF2H1, HADHB, HMGN4, HPS4, HSF2, HSPBAP1, IFI16, IFT52, IFT74, IFT81, INTS12, KAT7, KATNA1, LARP7, LDAH, LRIF1, LRRC37B,
MAP1LC3B, MBD2, MBD4, MBIP, MCCC2, MCPH1, MFF, MITD1, MLLT3, MNAT1, MOCS2, MRPL13, MRPS22, MRPS31, MRRF, MSL3B, MT-CO2, MT-CO3, MT-ND1, MTERF3, MTIF3, MTRF1, NCSTN, NIFK, NKAP,
NKAPD1, NMI, NPIPA7, NSRP1, NUCB2, NUDT5, NUDT6, NUP54, OCIAD1, ODR4, OLA1, OMA1, ORC3, PABPC1, PDIA3, PHAF1, PHF11, PIBF1, POLR3C, PPID, PPIL4, PPP1R21, PPP3CC, PPP4R1, PSMA3,
PSMD5, PSMG2, PTPN2, PUS3, RAD17, RARS2, RBBP4, REV1, RMDN1, RMND1, RMP64, RNASEH2B, RP11-212D19.4, RP11-305M3.2, RP11-432B6.3, RP11-435I10.4, RP11-466H18.1, RP11-572P18.1, RP11-717K11.2, RP4-756H11.5, RP9, RPL17-C18orf32, RPL36A-HNRNPH2, RPN2, RPP38,
RPS24, RPS6KC1, RSL1D1, RTF1, RTRAF, RWDD2B, RYK, S100A11, SCFD1, SEC22A, SETDB2, SKP1, SLC25A12, SMIM19, SMNDC1, SMURF2P1, SNW1, SNX14, SNX22, SNX24, SPATA7, SPMIP4, SPPL3, ST7, STK24,
STRADB, SUPV3L1, TANK, TBP, TCEA1P2, TDRD3, TFG, TGS1, THEM4, THOC7, THYN1, TIGD2, TIMM9, TMED7-TICAM2, TMEM138, TMEM254, TMEM69, TOM1L1, TTC8, TXNL1, UBE2E3, UFSP2, USP16, USP28, VAPA,
VPS35L, VPS54, VPS8, WASHC2C, WASHC3, WDR70, WDR75, XRN2, YIPF1, YWHAB, ZCRB1, ZDHHC6, ZFP90, ZNF140, ZNF182, ZNF280D, ZNF334, ZNF438, ZNF518A, ZNF600, ZNF613, ZNF624, ZNF655, ZNF706, ZZZ3

Gene set: Dualism Fgf Converging Rna-Seq 65 Hdf GSE122369 1
Study: GSE122369
